# Spinal Cord Rna-Seq GSE128928 1

Organism: Mus musculus
Source: Enrichr library RNAseq Automatic GEO Signatures Mouse
Set type: genes differentially expressed between conditions of a GEO RNA-seq study

Up-regulated or higher (249):
1810049J17Rik, 2410004B18Rik, Adamtsl2, Adh1, Agmo, Ahnak, Ajuba, Akr1c14, Anpep, Anxa2, Anxa3, Anxa4, Apold1, Arfgap3, Arhgap28, Arhgap29, Arl6ip6, Atp13a5, Atp5if1, Avil, Bcam, Bdnf, Bmp5, C1qtnf5, C5ar1,
Calcb, Calml4, Cav1, Cavin1, Cavin2, Ccdc117, Ccdc40, Ccl11, Ccn2, Ccng2, Cdc42ep4, Cdh1, Cdh5, Cdr2, Cebpb, Cebpd, Cep85, Cert1, Cfap126, Cfap210, Cfap298, Chchd1, Chrdl1, Clec1a, Cnn2,
Coa7, Crispld1, Ctla2a, Ctsh, Cxadr, Cyp1b1, Dab2, Dcn, Ddit4, Ddx3y, Dnaaf10, Dnajb1, Dnajb13, Dusp14, Ecrg4, Ecscr, Efemp1, Ehd2, Eif2s3y, Emp2, Errfi1, Exosc7, Fam216a, Fam76b, Filip1l,
Fos, Fosl2, Frmd6, Fxyd2, Fxyd5, Gask1b, Gcnt2, Gfer, Gli1, Gm10146, Gm12070, Gm12669, Gm13772, Gm14017, Gm16042, Gm3164, Gm3239, Gm3752, Gm4374, Gm7331, Gnl3, Gorab, Gpc3, Gtf2b, H2-DMb1,
Hbegf, Hoxc12, Hoxc13, Hoxd11, Hpgd, Hspa1b, Ice2, Ier3, Ifrd1, Igfbp5, Igfbp7, Igsf1, Ing1, Iqgap2, Isca2, Isl1, Itgb4, Itm2a, Jmjd6, Kank3, Kcnmb4, Kdelr3, Kdm5d, Kitl, Klf2,
Klf4, Krcc1, Lama4, Lfng, Lgals3, Lrrc74b, Lsr, Lurap1l, Lyve1, Lyz2, Mat2a, Mgp, Mlx, Mrpl53, Ms4a6c, Myo1b, Myo1c, Naaa, Nab2, Net1, Nfkbia, Nfkbiz, Nip7, Nmbr, Nr4a1,
Ntrk1, Nuak2, Nutf2, Ogn, Olfml2a, Pagr1a, Penk, Pim3, Pirt, Plac9, Plaur, Plekhf1, Plekhh3, Pnldc1, Polr3c, Polr3e, Pomc, Ppp1r11, Ppp1r1c, Ppp1r8, Ppp2r3d, Prss23, Psma7, Psmc6, Psme2,
Pmp22, Rbm24, Rbmxl1, Reck, Rgcc, Rgs2, Rnase4, Rnf166, RP24-560O24.2, Rpl35rt, Rpp25l, Rpp30, Rps27, S100a6, Scml4, Serpinb6b, Sgk1, Shc4, Slc2a1, Slc38a2, Slc38a5, Slc47a1, Slc52a3, Slc5a11, Slc66a2,
Slc6a12, Smoc2, Smpd2, Sostdc1, Srp54a, Srp54b, Srrd, Svil, Taf9, Tagln, Tbpl1, Tcim, Tead2, Tekt4, Tgm2, Thbd, Thoc6, Thoc7, Timm10, Timm8b, Timmdc1, Tmem176a, Tmem181b-ps, Tmem38b, Tmprss11b,
Tmsb15l, Tob2, Tomm7, Tpm4, Trappc2b, Trarg1, Trmo, Trmt10b, Tst, Twnk, Txnip, Ube2g2, Uty, Vim, Xkr8, Xlr3b, Zbtb24, Zfand2b, Zfas1, Zfp560, Zfp58, Zfp948, Zfp954, Zfp968

Down-regulated or lower (250):
Slfn8 Nyap2 Trim66 Flii Pla2g3 Clmn Ksr1 Pik3c2b Paqr3 Klf7 Sgsh Nat8f4 Slc45a4 Bicra Zfp36l2 Spata31f1d Brf1 Gm20472 Fnbp1 Lcor Gm26920 Krabd3 Zc3h4 Tcaim Rbpj
Tprkb Lrtm2 Pcdh8 A330044P14RIK Man1c1 Pigz Tango6 Acsf2 Miso1 D2hgdh Prdm10 Kdm5c Trim12a Ubap2 Znf41-ps Cnnm3 Gm12696 Stab2 Ptprj Plxna1 Gm6863 Dpysl5 Gm28043 Tex52 Elac1
Nlrp3 Fam107a Rnf213 Chat Pml Sec14l5 Rbm45 Eif2s3x Gm3883 Efnb3 Ston2 Sp2 Srebf2 Kdm6a Cyp2j9 Nrxn2 Kif1b Synj2 Adamtsl4 Asxl3 Ralgps1 Pik3cb Pacsin2 Tmem94 Acss1
Nos1 Cmklr1 Pnpla7 Aff1 Lmod1 Wdr46 Slc43a2 Dnajc18 Pbx3 Clip3 H2bc21 Myh14 Pbdc1 Gm10600 Aph1c Sfrp1 Smg6 Sorcs3 Gucy1a1 Gm28035 1810055G02Rik Slco3a1 Acot2 Gng7 Stat1
Plcb1 Rasal1 Clpb TMEM28 Faah Ephb1 Myo1d Apc2 Wasf3 Rab11fip3 Pcsk6 Zc3hav1 Gm20518 Sp7 Pcdhb14 Mmp16 Eda Cacng3 Ccl28 Flrt1 Tecpr2 Eya3 Kcnq3 Ccl21f Ssh2
Tti2 Pcgf5 Sptbn2 Inf2 Nup210 Slco6c1 Icosl Erdr1x Rhbdd1 Tet2 Kcnj10 Slc8a3 Lingo4 Arhgap23 Zfp536 Cripto Abat P2ry13 Slc60a1 Phlpp1 Tctn1 Gm13301 Acox1 Slc36a1 Nectin1
Gm7340 Rexo5 Aldh6a1 Sstr1 Mettl4 Eps8l1 Alg11 Mmp15 Trpm3 Spata31f1b Wipf2 Rxfp1 Unc5b Sdk2 Trac Gstm1 Mtus1 Spon1 Npy2r Grem1 Pcdhga5 Jph1 Slc25a23 Kcng4 Gm8956
Cplx2 Scube3 Lrrc8d Kdm4b Arhgef10 Ncam1 Hes3 Ahdc1 Slc26a1 Mcc Tox2 Top3a Gm4217 Sarm1 Tmem74b Spry2 Wdr81 Il4ra Wfs1 Slc25a34 AF529169 Usp13 H2-T10 Pdk2 St8sia5
Rnf26 Alg9 Rasd2 Pcdhac2 Ivd Slc9a1 Map3k20 Myo6 Csdc2 Bcl7a Dlk1 Ercc4 Noxo1 Gan Arc Nfix Aldh5a1 Gcn1 Myo19 Vdr Gm5859 Ndrg2 Sall1 Lgi4 Mid1
Papss2 Frmpd4 Hexim2 1700025G04Rik Dyrk1b Sufu Dna2 Prickle2 Specc1 Epha1 Gm1604a Ddx3x Plekhm3 Smarca4 Cntfr Lgals3bp Abca2 Tm9sf4 Tmem151a Kcnf1 Slc38a3 Pgm5 Lrriq1 Pou2f2 Capn11

Study: GSE128928
